SNRNP35
Homo sapiens, CM4AI KOLF21J CRISPRi Gene Perturbation Atlas, Harmonizome

Up-regulated genes (62):
APOBEC3B, FBXO6, CSGALNACT1, COX7A1, CATSPERB, PGBD5, SIX3, ARC, ANO3, LAMC2, ADPRM, LHFPL1, BMP4, GABRG2, FRMD3, C2orf92, TMEM233, SEMA3F, RABGEF1, ACSBG2, WDR31, TEX48, CFAP46, SPAG1, DGKI,
ADCK5, CRLF2, MMP11, ZNF7, TCF7, UBQLN2, HSD17B1, PCGF6, DCDC1, TMEM245, SCN1A, SYTL3, SEPTIN5, PLAAT5, C19orf73, GTF2IRD2, FAM151A, MRAP, VAMP1, MEI1, NANOGP8, SLC25A53, MYCBPAP, ZNF77, ITGA1,
C9orf85, PTPRR, ATP2A2, RDH10, KREMEN1, SEMA3G, ATP12A, OR52N2, PYGO2, ZNF98, NANOS1, PACRG
